Set: CPC005 PC3 6H-phenamil-10.0
Species: Homo sapiens
Database: Enrichr library LINCS L1000 Chem Pert
Set type: genes differentially expressed after treatment with a drug or compound
Resource: https://clue.io/

Up-regulated or higher (20):
- ATG9A (autophagy related 9A)
- MTERF3 (mitochondrial transcription termination factor 3)
- PHKB (phosphorylase kinase regulatory subunit beta)
- CAV2 (caveolin 2)
- ANXA11 (annexin A11)
- CASC3 (CASC3 exon junction complex subunit)
- CAV1 (caveolin 1)
- AURKA (aurora kinase A)
- ACSF2 (acyl-CoA synthetase family member 2)
- CDT1 (chromatin licensing and DNA replication factor 1)
- AKR1C3 (aldo-keto reductase family 1 member C3)
- IGFBP1 (insulin like growth factor binding protein 1)
- PTK2B (protein tyrosine kinase 2 beta)
- DPP3 (dipeptidyl peptidase 3)
- ESR1 (estrogen receptor 1)
- ARMC1 (armadillo repeat containing 1)
- RAP1GAP (RAP1 GTPase activating protein)
- B3GNT1
- ADH5 (alcohol dehydrogenase 5 (class III), chi polypeptide)
- GABRA6 (gamma-aminobutyric acid type A receptor subunit alpha6)

Down-regulated or lower (21):
AAGAB, ABR, AMDHD2, ATP2B3, ATP6V0E1, CCDC47, CD24, CD68, CDC14B, CHAC1, CLOCK, ETAA1, FOXG1, GYG2, IMPG1, IREB2, ITPK1, KLHL26, KLRC3, PSG3, SPICE1
